Organism: Homo sapiens
Source: BioGRID ORCS
Library: CRISPRn Targeted library (Berger, 2021) (CRISPRn, knockout, Cas9)
Format: Pool, positive and negative selection
Genes scored: 1292
Analysis: MaGeCK
Hit criterion: Score.1 (Log2FC) < -0.5 AND Score.2 (Log10 (p-value)) > 1.3 OR Score.1 (Log2FC) > 0.5 AND Score.2 (Log10 (p-value)) > 1.3
Study: Vichas A (2021), PMID 34373451

Hits (591):
RPL18, RPS15, GPN2, RAN, RPS6, TUBB, EIF4A3, SNRPD3, RPS8, UBA1, SNRPD2, RPL34, PSMB5, BUB3, RPL27, RPS18, RPL13A, RPL35A, RPS20, RAD51, RPL37A, RPL31, POLR1B, HSPE1, RPL19,
RUVBL1, RPS9, DDX21, RPLP0, EEF1A1, U2AF1, SMU1, RPL4, PSMD14, PSMB7, PSMA6, DPH3, RPL10A, FAU, ATP2A2, SS18L2, RSL24D1, SNRPF, POLR2A, RPL9, RPL18A, RRM1, MARS1, RPS13, CDK1,
RPS27, SNRPD1, RPL15, WDR12, RRM2, CEBPZ, RPL17, TRMT112, RPL23, SNRPG, RPS28, RPS19, POLR3A, PGD, RPL39, GINS2, RPL10, DDX3X, IARS1, LSM6, ADSL, U2AF2, TPI1, SPC24, SOD1,
RPL6, POLR2J, KIF23, YRDC, RPL8, QARS1, PWP2, KARS1, RPS4X, HSPA5, PAK1IP1, CENPM, EIF2S3, RPL5, PHF5A, RPL26, NUP85, RPL27A, LTO1, SNU13, DHFR, TOP2A, RPS24, RPL32, EIF4E,
RPL11, ANAPC11, PLK1, VPS25, RPAP1, HSPD1, PCNA, PRMT1, MYC, ATP6V0C, WDR1, PSMB3, POLR2J3, CDC23, POLD1, RPS23, WDR74, RPS15A, ALG2, RPL23A, RPS2, PSMB4, RPL12, PSMD6, WDR55,
ATP6V1B2, RPL14, NUBP1, PSMA7, CDIPT, HMGCS1, BCS1L, RPL28, RPS11, ERCC2, POLE, PHAX, UTP15, PSMD4, PSMA4, DHX15, PDCD11, XPO1, NOP56, KPNB1, CCT2, PSMB1, CCT5, SDAD1, LRR1,
SCAP, TRPM7, EIF4A1, RPLP1, RPA2, RPSA, TUBG1, SNRPE, RPL30, PAFAH1B1, DDX18, SF3B5, SRSF1, MTREX, DAD1, PSMD3, EXOSC4, DNA2, ZNHIT2, MMS19, TIMM10, RBX1, RPL13, MFAP1, CDK9,
TRNT1, NFS1, PRMT5, UBA52, RPS5, RPS17, CKAP5, FBL, DCAF1, LSM2, PPP1CB, HARS1, GART, GFPT1, PAICS, RBM22, MCM3, SF3B4, RPA3, RPL7, MAT2A, ETF1, PPP4C, GINS4, GNL3,
PRELID3B, PPP6C, POLR2D, PPIAL4F, RBM8A, PRPF19, NUBP2, MCM7, RPS16, RPL3, EIF3CL, AURKB, RAE1, FDXR, CDC20, GPN1, PELP1, RPL24, PSMC3, EXOSC2, ECD, ATP6V1D, BIRC5, RPS14, PSMC1,
NUF2, CYB5A, RPL38, BUB1B, UMPS, ERH, RPS29, PSMA5, TANGO6, WDR75, RPLP2, UXT, ATP1A1, INTS1, TIMM9, BUD31, NCBP1, POP5, CDC45, POLE2, RPS12, SKA2, RPL7A, NAPA, CSE1L,
SEC13, MED14, ELP3, CPSF2, EXOSC5, ELL, DHPS, AQR, SMC2, CENPW, SRSF7, ARF4, CHEK1, ANAPC10, CHMP4B, RBM25, AIRIM, SNRPA1, NDC80, PPP2CA, ATP6V1E1, PSMB2, KIF18A, RFT1, SMC3,
URM1, DIS3, MTBP, CDK7, POLR2K, WDR77, NOL9, PSMD12, DKC1, PSMC2, SMC1A, RPS3A, EEF2, FDX2, MOCS3, DHX9, PSMD13, SNAPC3, YARS2, PSMC5, CHMP2A, RPA1, DNLZ, CSNK1A1, MRPL43,
PSMA2, MAD2L1, HYPK, PSMC4, CLTC, EIF2B1, HSD17B10, RPL36, PRIM1, RFC2, MCM6, EIF3C, ISY1-RAB43, LSM3, EXOSC6, NOC3L, RBBP4, PGM3, COA6, SAE1, IPO11, CENPN, TTC27, EXOSC7, RPS26,
CLP1, CCNH, PSMC6, TRAPPC3, DDX55, PSMB6, RNGTT, MOB4, MCM4, PRIM2, CDC37, POLR3F, EIF4G1, CYCS, USO1, RPS10, SHQ1, EIF1AD, CCNB1, NUP88, MCM5, UBE2L3, SCD, DHX8, MAGOH,
GPKOW, POLD2, HAUS5, PCID2, AURKA, ATR, ORC4, RPN2, TXN, GNPNAT1, ACTR1A, RPS26P25, SNRNP70, CDC16, EXOSC9, PSMD11, COA7, DHFRP1, TP53, CASP7, E2F3, CPA1, RXRB, NEFH, CCDC28A-AS1,
SEC23IP, ARL8A, CRYGA, BAD, CEP250, STK4, PSMF1, RXRG, DCP2, PSMB8, PPP2R5E, PAK1, CDC25C, ESRP1, RPL31P31, H1-2, PPDPFL, TIMP1, SLC38A4, E2F2, EIF4A2, PSME4, ADD1, TPP2, DYRK1A,
JMJD1C, ZCCHC3, PSMB10, FASLG, RPL22L1, OFD1, PNPLA1, NINL, AKT3, CCND2, PPP1CC, PLCG1, BTG3, KRT18, RPS18P10, NAXD, DCP1B, RNASEL, CEP72, CEP290, PSMA8, TEPSIN, GCH1, RPL21P29, PSORS1C2,
DAP, RBBP4P1, ANXA1, AKAP9, RETSAT, MMP2, XIAP, ROCK1, CFAP206, RPL19P9, FAM153A, MCM8, CYLD, PIERCE2, CREBBP, AIFM3, IL6, CDC25B, C16orf82, EBP, IFNGR1, PMS1, PRR23C, EGR3, IRF1,
ANGPTL2, KIF2A, BMP2, DNHD1, CEP41, CASP2, TGFB2, CTH, UBE2E1, PTPN3, BCR, E2F1, CNTRL, RPL3L, SPTAN1, RPA4, RASSF5, CEP57, CTNNB1, PSME2, PIK3R5, GSPT2, PRKAR2B, ANP32A, PIK3CG,
ENO2, PSME1, SQSTM1, LGALS3, IL18, IYD, ZNF165, PATL1, SAMD15, GPX3, SEBOX, EGF, GADD45B, BTRC, STAG1, CASP6, RARB, FEZ1, IGF2R, RPS10P9, CDKN2B, CEP164, EREG, PTTG1, ATF3,
MAPKAPK2, HGF, PLCG2, CCNE2, EDC3, EGFR_T790M_noCDNA, DIABLO, SPRED2, VAPB, CCNA1, BECN2, BID, PPP2R3B, RPS26P28, GSN, RHOB, BNIP3L, PDGFRB, CAV1, NOS3, CETN2, ALG13, RBL2, TK2, TGFA,
FAS, DCN, KLHL7, RPL7AP27, PSEN2, PMAIP1, PPP3R1, PIK3CA_E545K_noCDNA, PPP2R1B, SAT1, AKAP12, CLIP1, TBL1XR1, GSR, CDKN1B, RAF1, CD44, PZP, CABP1, ITGB3BP, CD69, CASP1, RHOT2, CA8, MAN1A1,
BGN, CD38, MPP1, CASP3, IFNB1, CNOT7, PSMD5, PAQR9, CDKN2A, BIRC3, MGMT, VKORC1L1, PRH2, SOS2, CNOT8, CSK, AKT1, PPP2CB, HSPB1, ANAPC7, TNFSF10, GALC, KRAS_G12V_noCDNA, RPS4Y1, RNF7,
SDCCAG8, CNOT6, HMGB2, TAOK1, RBL1, CASP4, PPP2R5A, BRAF, NF2, ANKH, CAB39, MAPK1, PTEN, RB1, PAFAH1B2, PRY

Screen: Cell-essential genes and growth restrictive genes in a RIT1M90I mutant background in PC-9, Mutation: RIT1 (ETG6016) M90I
Secondary screen to confirm results of genome-wide primary screen|Genes with a significant negative CRISPR Score confer decreased growth in a RIT1 mutant background upon KO (essential), genes with a significant positive CRISPR score confer increased growth in a RIT1 mutant background upon KO (growth restrictive)
Cells: PC-9 (Lung Adenocarcinoma Cell Line)
Setup: Timecourse, 12 Doublings, Mutation: RIT1 (ETG6016) M90I
Phenotype: cell proliferation
